Organism: Homo sapiens
Source: Harmonizome dataset Carcinogenome Chemical Perturbation Carcinogenicity Signatures
Set type: small molecule perturbation
Association: gene-small molecule perturbation associations by differential expression of gene following small molecule perturbation
Measurement: gene expression by L1000 assay

Increased expression (12):
STAP2 PRKCH ZNF318 CIAO3 POLG2 SCAND1 RELB KLHL36 TAF1D CLCN5 TBC1D1 RCN3

Decreased expression (9):
- PLK2 (polo like kinase 2)
- IGFBP7 (insulin like growth factor binding protein 7)
- AKR7A2 (aldo-keto reductase family 7 member A2)
- AKR7A3 (aldo-keto reductase family 7 member A3)
- VIM (vimentin)
- NCK1 (NCK adaptor protein 1)
- PSMD10 (proteasome 26S subunit, non-ATPase 10)
- A2M (alpha-2-macroglobulin)
- COG2 (component of oligomeric golgi complex 2)

Gene set: CRCGN015_MCF10A_48H:M13
1,2-dichloroethane 96.8 um perturbation at 48 h in MCF10A (Carcinogenome)
